Organism: Homo sapiens
Source: Enrichr library LINCS L1000 Chem Pert
Set type: genes differentially expressed after treatment with a drug or compound
Resource: https://clue.io/

Up-regulated or higher (107):
AAGAB, ACAA2, ACOX1, ARID4B, ARL2BP, ART3, ASAP2, ATXN2L, BRD3OS, CD40, CEBPZ, CEP68, CIZ1, CLCA2, CLCN7, CLTA, CLU, COPZ1, CYLD, DCAF11, DNMT1, DSG2, ENSA, ETV2, FBXO24,
GNB1L, HAX1, HBB, HNRNPA3, HUNK, HUS1, ID3, IDH3A, IFT122, IFT74, IFT81, IGFALS, IL12A, IL22RA1, INE1, ITPR1, IVD, JUN, KAT6B, KBTBD11, KCNJ12, KCNMA1, KLHL20, KLHL9, LEPR,
LHCGR, LOC145678, LPCAT4, MARS1, MEAK7, MELK, MIA2, MOG, MPP3, NAV2, NMT1, NOX1, NPAS2, NPHS1, NPRL3, NR0B1, NR0B2, NR4A2, NRP1, NRXN2, NUP42, NUP93, OLFML2B, P2RY13, P2RY14,
P2RY2, PHC1, PHGDH, PPFIBP2, PPIA, PPP2R5B, PRDM5, PRELP, PREPL, RBKS, RELB, RTN3, SHTN1, SLC27A3, TAF4, TAF6, TCF12, TCP11L1, TG, TM4SF1, UBR7, ULK2, YIPF1, ZNF783, ZNF787,
ZNF79, ZNF821, ZNF83, ZNHIT2, ZNHIT3, ZNHIT6, ZRSR2

Down-regulated or lower (67):
CRYZ, CDC14B, NUS1P3, CD164, TRMT5, C6orf62, ALX3, CIB2, AP2S1, CYP3A43, CTNND1, FAM149B1, DOCK6, CALM1, GBE1, DSP, ESS2, ALDH3A2, BRF2, EPHX2, AP1M2, CALD1, FAM162A, DNAH17, NIPSNAP1,
JADE2, EFHD1, TIMM9, TMEM109, CEP83, CA5BP1, WIPI1, SGCB, DIAPH2-AS1, DNAJC4, TIPARP, CCL5, ATP6V0C, KDELR2, ABCG1, CDKN2A, EIF4EBP1, ATXN7L1, BTC, ENPP1, VCAN, BAZ1B, NTRK2, RECK, PTPRK,
CHD3, HNRNPL, BMAL1, FKBP4, CASP3, ADH1B, ELK4, EHMT1, BCR, BAHCC1, USP14, HNRNPH2, FAM222B, CAPRIN1, QTMAN, EPS8, GDI2

Gene set: CPC006 SW480 6H-ku 0060648 trihydrochloride-10.0
